# E2A_KO_GSE43224_679_mouse_DN2 cells from WT and E2A-deficient murine fetal thymi

Organism: Mus musculus (genes given as human orthologs)
Source: Harmonizome dataset GEO Signatures of Differentially Expressed Genes for Gene Perturbations
Set type: gene perturbation
Association: gene-gene associations by differential expression of gene A following perturbation of gene B
Measurement: gene expression by microarray

Increased expression (276):
ABHD2, ABHD4, ACADVL, ADGRG5, AGBL3, AGR2, AGT, AHR, ANK1, ANO9, AQP6, ARHGAP20, ARHGEF15, ARL4C, ATP2C2, ATP6V1F, CAMK4, CASQ1, CCN4, CCNL2, CCR6, CD276, CD34, CD81, CDH9,
CELA1, CELSR1, CHD7, CHST15, CIAO2B, CLCN1, CLNK, CNOT4, COL18A1, COL4A5, COQ10A, COTL1, CTLA4, CTSS, CXCL14, CYB5R5, CYBA, DBP, DCTN3, DDX3Y, DHRS7, DLEU7, DNAJC27, DPP10, DSE,
EFNA4, EGLN3, EIF3A, EMB, EMP3, EPS8L1, F2R, FAM20A, FAM81A, FAP, FBXW4, FCER1G, FCGR2A, FDX1, FFAR2, FLII, FMN1, FXYD7, GAL, GALNT12, GATA6, GGT1, GIMAP8, GNAI1, GNPDA2,
GOLM1, GPC4, GPR18, GPR183, GPR65, GSN, HAO2, HJV, HLA-A, HOMER2, HOXD4, HPGDS, ICOS, IFI30, IFITM2, IFITM3, IGFBP4, IKZF2, IL2RG, IL4, ITGA4, ITGAE, ITGB3, ITGB7, ITM2C,
KATNAL1, KCNK13, KCNU1, KEL, KLF2, KRT18, LAMC1, LAMC2, LDHB, LEF1, LGALS1, LGALS3, LMAN1, LMO4, LOX, LPAR6, LPXN, LSP1, MAF, MAP7D1, MBL2, MC2R, MDFIC, MDM2, MED13,
MET, MGST2, MINDY4, MON1B, MORC3, MPLKIP, MPP2, MUC5AC, MYADM, MYH11, MYO1F, MYO1G, NAALADL1, NAALADL2, NAPEPLD, NDST2, NF1, NFKB2, NIBAN1, NIBAN2, NIPAL1, NKX2-6, NLRP5, NMNAT1, NT5C,
OAF, OAS1, OSBPL5, OSCP1, OTOP3, PAPPA, PCDH20, PCSK5, PDCD1, PFKL, PI4K2B, PITPNM1, PLA2G4C, PLAU, PLCXD2, PLLP, PLXNA2, PLXNC1, POU3F4, PRKG1, PRLR, PRMT2, PTH2, QSOX2, RAB19,
RAB7B, RAPSN, RASSF1, RBM17, RCN3, RFTN1, RNASE4, RNASET2, RNF128, RNF145, RNF213, RNF215, RNF217, RNH1, ROBO1, RORA, RPE65, RPS6KA1, RPS6KA3, RRP12, RXRG, S100A4, S100A6, SCN1A, SCX,
SDC1, SELENBP1, SELPLG, SEMA4F, SERPINB6, SFTPC, SGK1, SH2D1A, SHISA5, SLC13A1, SLC15A1, SLC22A3, SLC22A8, SLC45A3, SLC6A13, SLC7A11, SLIT1, SLITRK3, SMPD2, SMPD3, SMPD4, SMTNL2, SNAP47, SOAT2, SON,
SPAG17, SPINT4, SPRN, ST6GAL1, ST8SIA4, STAP2, STK40, SULF2, SURF6, TARS3, TENT5C, TERF2, TEX10, TF, TFAP2B, TIMP3, TLCD4, TMEM126A, TMEM185A, TMEM63A, TMEM8B, TMOD2, TNFRSF18, TNS4, TOX,
TOX2, TRIM7, TSPAN32, TSPO, TSPOAP1, TTC12, TUBA1A, TUBGCP5, TYROBP, UXT, VIM, VIP, VPS37B, VPS52, VSNL1, VWA3B, WASF2, WFDC2, WNT1, ZBTB16, ZDBF2, ZFHX4, ZFP36L1, ZFP64, ZNF35,
ZNF7

Decreased expression (197):
ABTB2 ACKR2 ACSL5 ACSM2A ADCK1 ADCYAP1 ADGRG1 AFAP1L1 AFG2A ALDH1B1 ALDH2 ALOX5AP ANAPC1 AP3B2 ARMCX3 ARRDC5 BACH1 BACH2 BCL11B BDNF BMP2K BTBD8 C1QL2 CACNA1A CALB1
CALML4 CAPN5 CATSPER1 CBX5 CCDC175 CD244 CD3E CD3G CD48 CD5 CDC16 CDH23 CDKN2C CELF4 CHDH CHGA CHRDL2 CHRNA5 CLDN2 CLDN9 COL12A1 COL14A1 COXFA4L2 CRIP1 CSNK2A2
CTSE CTSG DNMT3B DTNBP1 DTX3L DUSP1 DUSP2 EPHB2 ETS1 EVPL F13A1 FADS2 FAM110C FAM117A FAM169A FAM78A FAT4 FBP1 FOXC2 FRMD6 FSCN1 FYB1 GABRA1 GAS2L3 GBP7
GFI1 GNB3 GPR25 HACL1 HECTD3 HEMGN HOXB13 HOXC5 HS3ST3B1 HSDL1 IMPG1 INHBE ITIH2 KBTBD2 KCNG4 KCNIP1 KCNJ9 KCNQ1 KIF18B KIF1A LAT LCN8 LGALS9B LIN28B LIN7B
LRRC41 LY6E LYL1 LYRM7 LYZ MACROD1 MAP6D1 MAPK11 MCRS1 MCUB MPZL2 MRI1 MTA3 MTCL3 MTMR10 MTR MYT1L NCAPH NFE2 NFKBIE NGB NOTCH1 NOTCH3 NTAN1 OPN3
P2RX6 PCED1A PCSK1N PDE6C PDGFRB PDS5B PIGM PIGY PIK3IP1 PIP5K1B PKP4 PLEKHA7 POU4F2 PPARGC1B PPIC PPOX PRKG2 PROM1 PRPS2 PTGR1 RAB38 RAB44 RABGAP1L RBKS RECQL4
RFWD3 RHOBTB3 RNF133 S100A3 SAFB2 SAMTOR SAXO1 SCFD1 SERINC3 SH2D5 SIGLEC8 SLCO4A1 SMIM5 SMYD2 SOX1 SPTLC1 SSTR2 STAT4 STRADA SULT1E1 SUSD4 SVIL SYNJ2 TATDN2 TBC1D9B
TBX5 TCF3 TEX36 THBS2 THY1 TMEM131 TMEM40 TNK1 TRAP1 TRIP6 TSC2 TSPAN2 UACA UBE2G2 UCK2 UCP3 XBP1 XXYLT1 ZEB2 ZHX3 ZMYM1 ZNF569

Study: GSE43224
Link: http://www.ncbi.nlm.nih.gov/geo/query/acc.cgi?acc=GSE43224
